Gene list: CPC011 MCF7 24H-vorinostat-10.0
Species: Homo sapiens
Database: Enrichr library LINCS L1000 Chem Pert
Set type: genes differentially expressed after treatment with a drug or compound
Resource: https://clue.io/

Up-regulated or higher (150):
VWA7, NFIB, ZWINT, GPI, CAT, OPCML, FAS, EDEM3, FOXO4, CEP57, CCND2, GRK6, ABCB6, GK, AKR1C3, CAPN10, GNA11, APOOL, KCTD14, NBR1, CPNE6, SYNGR3, RMC1, LHFPL6, SNX6,
MEIS3P1, BFSP2, DHRS12, ANKRA2, NR2F6, GOLGA1, COPS8, ETV2, RAB3GAP2, GRN, CAPN1, CXCR6, DPT, CD164, BBIP1, IKBKB, PTK2B, CA5BP1, EPB41L1, C1QB, MTMR7, CCNA2, ASS1, FBXW10B, ADAM22,
DPM2, ARHGAP19, PTPRF, ACOX3, C1QA, ABCG4, CT62, SDHAF3, GHR, DUSP22, CTNNA1, CEP85, RSU1, SPP1, KCNK10, CACNA1F, FSHR, APIP, EI24, PLPBP, VAMP2, UTP25, KAT8, ZC3H7B, PACSIN3,
VCAM1, PNLIPRP2, DPY19L2P2, ABCF3, RASA1, SRCAP, PNP, APOA1, BTD, GRM1, NOTCH1, NCR3, GGA2, COPS7B, PROM1, DTL, CD3E, CNOT4, ITGB3, GTF2E2, KNOP1, DNAJC15, FOXG1, AVEN, PIN1P1,
TAF7L, AP1S2, CTSS, ZWILCH, ECEL1, PLXND1, GP9, ALAS1, DST, SMC1A, TLR5, CHERP, DYRK2, ST3GAL6, COL1A1, ADCYAP1, GTF2H3, MAP3K4, PYY, H2AX, CCNF, DUSP1, ATP6V0A2, CACNA1D, GALR2,
NPAS2, LAMA1, GNL3L, AKR7A2, ITFG1, EPHA3, CTAGE11P, CRYGC, EDNRA, FSHB, CFH, NEU2, DSG2, CDK10, CLDN18, MAP2K2, CALU, GPRASP3, PPIG, MIF, ADAM23, CHRD, NR3C1, CRH, ABAT

Down-regulated or lower (144):
- ACO2 (aconitase 2)
- ACTR5 (actin related protein 5)
- ADAM12 (ADAM metallopeptidase domain 12)
- ADAM28 (ADAM metallopeptidase domain 28)
- ADAM5 (ADAM metallopeptidase domain 5 (pseudogene))
- ADD3 (adducin 3)
- ADGRB1 (adhesion G protein-coupled receptor B1)
- ADGRE3 (adhesion G protein-coupled receptor E3)
- AGPAT5 (1-acylglycerol-3-phosphate O-acyltransferase 5)
- AKAP13 (A-kinase anchoring protein 13)
- ALDH9A1 (aldehyde dehydrogenase 9 family member A1)
- ALDOA (aldolase, fructose-bisphosphate A)
- AMD1 (adenosylmethionine decarboxylase 1)
- ANKRD12 (ankyrin repeat domain 12)
- ANKRD27 (ankyrin repeat domain 27)
- AOX1 (aldehyde oxidase 1)
- AP3S2 (adaptor related protein complex 3 subunit sigma 2)
- APAF1 (apoptotic peptidase activating factor 1)
- APPBP2 (amyloid beta precursor protein binding protein 2)
- ARAP2 (ArfGAP with RhoGAP domain, ankyrin repeat and PH domain 2)
- ARID4B (AT-rich interaction domain 4B)
- ARL6IP4 (ARF like GTPase 6 interacting protein 4)
- ASB1 (ankyrin repeat and SOCS box containing 1)
- ASB8 (ankyrin repeat and SOCS box containing 8)
- ASGR1 (asialoglycoprotein receptor 1)
- ASMT (acetylserotonin O-methyltransferase)
- ASPN (asporin)
- ATP2A3 (ATPase sarcoplasmic/endoplasmic reticulum Ca2+ transporting 3)
- ATP2C1 (ATPase secretory pathway Ca2+ transporting 1)
- ATP6V0E1 (ATPase H+ transporting V0 subunit e1)
- ATP6V1D (ATPase H+ transporting V1 subunit D)
- ATP9A (ATPase phospholipid transporting 9A)
- B3GALT1 (beta-1,3-galactosyltransferase 1)
- BAHD1 (bromo adjacent homology domain containing 1)
- BBS4 (Bardet-Biedl syndrome 4)
- BBS7 (Bardet-Biedl syndrome 7)
- BCL6 (BCL6 transcription repressor)
- BGN (biglycan)
- BMP7 (bone morphogenetic protein 7)
- BNIP3 (BCL2 interacting protein 3)
- BUB1 (BUB1 mitotic checkpoint serine/threonine kinase)
- C2CD2 (C2 calcium dependent domain containing 2)
- CACNG2 (calcium voltage-gated channel auxiliary subunit gamma 2)
- CCHCR1 (coiled-coil alpha-helical rod protein 1)
- CD3G (CD3 gamma subunit of T-cell receptor complex)
- CD4 (CD4 molecule)
- CD44 (CD44 molecule (IN blood group))
- CDC14A (cell division cycle 14A)
- CENPN (centromere protein N)
- CEP135 (centrosomal protein 135)
- CETN3 (centrin 3)
- CHD3 (chromodomain helicase DNA binding protein 3)
- CLCA1 (chloride channel accessory 1)
- CLEC1B (C-type lectin domain family 1 member B)
- CMKLR1 (chemerin chemokine-like receptor 1)
- CNOT7 (CCR4-NOT transcription complex subunit 7)
- COA1 (cytochrome c oxidase assembly factor 1)
- COL4A6 (collagen type IV alpha 6 chain)
- COL5A1 (collagen type V alpha 1 chain)
- CR2 (complement C3d receptor 2)
- CRYBB1 (crystallin beta B1)
- CTSE (cathepsin E)
- CYP1A1 (cytochrome P450 family 1 subfamily A member 1)
- DAXX (death domain associated protein)
- DBP (D-box binding PAR bZIP transcription factor)
- DCAF8 (DDB1 and CUL4 associated factor 8)
- DDX18 (DEAD-box helicase 18)
- DEGS1 (delta 4-desaturase, sphingolipid 1)
- DSCC1 (DNA replication and sister chromatid cohesion 1)
- DSP (desmoplakin)
- DUSP4 (dual specificity phosphatase 4)
- EBP (EBP cholestenol delta-isomerase)
- EFCAB14 (EF-hand calcium binding domain 14)
- ELK4 (ETS transcription factor ELK4)
- ENTREP3 (endosomal transmembrane epsin interactor 3)
- EPHA3 (EPH receptor A3)
- FAM184A (family with sequence similarity 184 member A)
- FBLN2 (fibulin 2)
- FBXO11 (F-box protein 11)
- FERMT2 (FERM domain containing kindlin 2)
- FRZB (frizzled related protein)
- FUBP1 (far upstream element binding protein 1)
- GABRG2 (gamma-aminobutyric acid type A receptor subunit gamma2)
- GABRR2 (gamma-aminobutyric acid type A receptor subunit rho2)
- GAPDH (glyceraldehyde-3-phosphate dehydrogenase)
- GGCX (gamma-glutamyl carboxylase)
- GLOD4 (glyoxalase domain containing 4)
- GNPAT (glyceronephosphate O-acyltransferase)
- GPM6A (glycoprotein M6A)
- GPR161 (G protein-coupled receptor 161)
- GPR65 (G protein-coupled receptor 65)
- H2AC16 (H2A clustered histone 16)
- HADH (hydroxyacyl-CoA dehydrogenase)
- HINT1 (histidine triad nucleotide binding protein 1)
- HLA-DMA (major histocompatibility complex, class II, DM alpha)
- HR44
- HTR5A (5-hydroxytryptamine receptor 5A)
- IKBKE (inhibitor of nuclear factor kappa B kinase subunit epsilon)
- JPT2 (Jupiter microtubule associated homolog 2)
- KCNMA1 (potassium calcium-activated channel subfamily M alpha 1)
- KNG1 (kininogen 1)
- KRT4 (keratin 4)
- LAGE3 (L antigen family member 3)
- LCK (LCK proto-oncogene, Src family tyrosine kinase)
- LINC01565 (long independently transcribed non-coding RNA 1565)
- MNAT1 (MNAT1 component of CDK activating kinase)
- MOG (myelin oligodendrocyte glycoprotein)
- MPZL1 (myelin protein zero like 1)
- MYL9 (myosin light chain 9)
- NALF2 (NALCN channel auxiliary factor 2)
- NPAS2 (neuronal PAS domain protein 2)
- NPRL3 (NPR3 like, GATOR1 complex subunit)
- NRIP3 (nuclear receptor interacting protein 3)
- NUDT21 (nudix hydrolase 21)
- OGT (O-linked N-acetylglucosamine (GlcNAc) transferase)
- PCBD1 (pterin-4 alpha-carbinolamine dehydratase 1)
- PLK1 (polo like kinase 1)
- POLD4 (DNA polymerase delta 4, accessory subunit)
- POP4 (POP4 ribonuclease P/MRP subunit)
- PTPRB (protein tyrosine phosphatase receptor type B)
- RFX5 (regulatory factor X5)
- SATB1 (SATB homeobox 1)
- SHB (SH2 domain containing adaptor protein B)
- SLC25A46 (solute carrier family 25 member 46)
- SMNDC1 (survival motor neuron domain containing 1)
- SOS2 (SOS Ras/Rho guanine nucleotide exchange factor 2)
- SOX11 (SRY-box transcription factor 11)
- STAT5B (signal transducer and activator of transcription 5B)
- SYT1 (synaptotagmin 1)
- SYT11 (synaptotagmin 11)
- TAF6 (TATA-box binding protein associated factor 6)
- TBC1D16 (TBC1 domain family member 16)
- TCERG1 (transcription elongation regulator 1)
- TMCO1 (transmembrane and coiled-coil domains 1)
- TOP2A (DNA topoisomerase II alpha)
- TOX4 (TOX high mobility group box family member 4)
- TRAPPC6A (trafficking protein particle complex subunit 6A)
- TSPAN3 (tetraspanin 3)
- TUBB6 (tubulin beta 6 class V)
- UBE2L6 (ubiquitin conjugating enzyme E2 L6)
- USP14 (ubiquitin specific peptidase 14)
- YRDC (yrdC N6-threonylcarbamoyltransferase domain containing)
- ZNF10 (zinc finger protein 10)
- ZNF821 (zinc finger protein 821)
